Organism: Homo sapiens
Source: Harmonizome dataset LINCS L1000 CMAP Chemical Perturbation Consensus Signatures
Set type: small molecule perturbation
Association: gene-small molecule associations by differential expression of gene following small molecule perturbation
Measurement: gene expression by L1000 assay

Increased expression (5):
EIF1AY NFATC3 KDM5D ZMYM2 NFKBIB

Decreased expression (6):
HMG20B, ZNF354A, ST3GAL6, MAMLD1, BCL2L13, ABCA11P

Set: diperodon
